Set: LJP005 HEPG2 24H-XMD16-144-1.11
Species: Homo sapiens
Database: Enrichr library LINCS L1000 Chem Pert
Set type: genes differentially expressed after treatment with a drug or compound
Resource: https://clue.io/

Up-regulated or higher (38):
AAK1, ACOT9, ADAMTS1, APLP2, ARL6IP5, ASPH, BID, CARMIL1, CD9, CDKN1A, COG5, CTSB, CUX1, FABP4, GATA6, GSN, H2BC12, H2BC8, HAPLN1, IARS2, LRP10, LTBP2, OAT, PDLIM5, PLAT,
PLCB4, PRKAR1A, RDH11, SAT1, SCPEP1, SERPINE2, SFRP1, SVIL, TGFBR2, TM4SF1, TNFAIP3, YPEL5, ZMAT3

Down-regulated or lower (63):
LUM, REEP1, VEGFA, JCHAIN, SERPINA1, VAV3, TCN1, PLK1, ID1, HMOX1, MEF2C, IMPA2, PCSK6, IFIT1, FAM107A, ADM, TDO2, BLNK, TSPAN8, SFN, CTSH, PTN, CD163, CXCL14, C1QA,
HPGD, CX3CR1, CGA, KCNJ15, SCGB2A1, FRZB, HEY1, C2CD2, TSPAN13, MCM5, HILPDA, TMEM45A, NNMT, HLA-DQA1, GJA1, ID3, TWIST1, CD24, CXCR4, LTF, GSTA1, POLE2, TPBG, RNASE1, GPX3,
DCN, GALNT3, VSIG4, SLPI, SLC39A8, ANXA10, CFH, SPP1, PTPRZ1, THY1, HBB, TNFAIP6, SPARCL1
